Organism: Homo sapiens
Source: Harmonizome dataset NIBR DRUG-seq U2OS MoA Box Gene Expression Profiles
Set type: drug perturbation
Association: gene-drug perturbation associations by differential expression of gene following drug perturbation
Measurement: gene expression by RNA-seq

Increased expression (8):
RPL37, MT1E, RPS2, SELENOW, TMSB10, APRT, NME1, AURKAIP1

Set: CB-13-OP88_1uM
Dose=1uM, Benzil, Carboxylesterase Inhibitors targeting CES1, CES2, CES3, CES1P1, CES5A (Novartis, 8651)
Link: https://pubchem.ncbi.nlm.nih.gov/compound/8651
